Organism: Homo sapiens
Source: Harmonizome dataset Tahoe Therapeutics Tahoe 100M Perturbation Atlas
Set type: drug perturbation
Association: gene-drug perturbation associations by differential expression of gene following drug perturbation
Measurement: gene expression by RNA-seq

Increased expression (100):
GAPDH, FNDC3B, ADAM10, EXT1, HERC4, TJP1, RPL9, PITPNC1, ENO2, INTS6, TBL1XR1, FLNB, EGFR, RAB27B, CRIM1, SAMD4A, INO80, COG5, KANK1, GBE1, ANKRD17, CD55, EFNA5, PDGFC, PSD3,
ANK2, MON2, AKAP9, SHC1, CCNY, ANKRD36, ANKRD12, CREBBP, CSNK1A1, VMP1, METTL15, PDE4D, NBAS, IBTK, UBR4, PATJ, ENOX1, ASPH, RHBDD1, ARFGEF2, ZCCHC7, HUWE1, SMYD3, CAMTA1, SUPT3H,
ATM, PCNX4, FNIP1, UBC, MICAL2, ZNF608, GPRC5A, ITGB1, ANXA3, SCFD1, ARID5B, STAG2, DENND4A, ERRFI1, RPS23, FNBP4, PTEN, ANKRD11, ARHGAP25, RALGAPA2, NCEH1, PLXNA1, ACBD6, DIDO1, HDLBP,
PDIA5, PLCB1, ZBTB20, PDXK, ATRN, PRPF39, DSCAM, UBE3A, MAPK8, SEC31A, DYM, CLIC4, AUH, MCTP1, ERC1, HEG1, CARS1, SLC7A11, HDAC8, ATP2B1, WDFY3, ARHGAP12, ADIPOR2, ANXA2, ARL15

Decreased expression (100):
- PTMA (prothymosin alpha)
- TMSB4X (thymosin beta 4 X-linked)
- RBMS3 (RNA binding motif single stranded interacting protein 3)
- SOX6 (SRY-box transcription factor 6)
- MKI67 (marker of proliferation Ki-67)
- B2M (beta-2-microglobulin)
- AHNAK (AHNAK nucleoprotein)
- RPS8 (ribosomal protein S8)
- GLI3 (GLI family zinc finger 3)
- PFN1 (profilin 1)
- SSBP2 (single stranded DNA binding protein 2)
- BMP10 (bone morphogenetic protein 10)
- PDE4B (phosphodiesterase 4B)
- DIAPH3 (diaphanous related formin 3)
- TOP2A (DNA topoisomerase II alpha)
- BMP2K (BMP2 inducible kinase)
- S100A6 (S100 calcium binding protein A6)
- NUCKS1 (nuclear casein kinase and cyclin dependent kinase substrate 1)
- HSP90AB1 (heat shock protein 90 alpha family class B member 1)
- MT2A (metallothionein 2A)
- PARD3 (par-3 family cell polarity regulator)
- HNRNPA2B1 (heterogeneous nuclear ribonucleoprotein A2/B1)
- HNRNPU (heterogeneous nuclear ribonucleoprotein U)
- RPS6 (ribosomal protein S6)
- S100A4 (S100 calcium binding protein A4)
- ARL6IP1 (ARL6 interacting reticulophagy regulator 1)
- SMC4 (structural maintenance of chromosomes 4)
- TNFRSF11B (TNF receptor superfamily member 11b)
- NAV2 (neuron navigator 2)
- TMSB10 (thymosin beta 10)
- ENO1 (enolase 1)
- RPS19 (ribosomal protein S19)
- KIF5B (kinesin family member 5B)
- MYO5C (myosin VC)
- CENPF (centromere protein F)
- HJURP (Holliday junction recognition protein)
- RPL23 (ribosomal protein L23)
- RPLP1 (ribosomal protein lateral stalk subunit P1)
- EZR (ezrin)
- PKM (pyruvate kinase M1/2)
- SEPTIN11 (septin 11)
- CSDE1 (cold shock domain containing E1)
- ARL4C (ARF like GTPase 4C)
- PKP4 (plakophilin 4)
- MTHFD1L (methylenetetrahydrofolate dehydrogenase (NADP+ dependent) 1 like)
- SYNE2 (spectrin repeat containing nuclear envelope protein 2)
- RPL36 (ribosomal protein L36)
- DLG1 (discs large MAGUK scaffold protein 1)
- CAMKMT (calmodulin-lysine N-methyltransferase)
- TPI1 (triosephosphate isomerase 1)
- VCL (vinculin)
- ECT2 (epithelial cell transforming 2)
- RPS11 (ribosomal protein S11)
- RPLP2 (ribosomal protein lateral stalk subunit P2)
- RPL35A (ribosomal protein L35a)
- RPS14 (ribosomal protein S14)
- SMIM44 (small integral membrane protein 44)
- RPL12 (ribosomal protein L12)
- MATR3 (matrin 3)
- SCLT1 (sodium channel and clathrin linker 1)
- RPL37A (ribosomal protein L37a)
- RPL18 (ribosomal protein L18)
- EBNA1BP2 (EBNA1 binding protein 2)
- EIF2AK2 (eukaryotic translation initiation factor 2 alpha kinase 2)
- EEF1G (eukaryotic translation elongation factor 1 gamma)
- SET (SET nuclear proto-oncogene)
- GCLM (glutamate-cysteine ligase modifier subunit)
- HDAC9 (histone deacetylase 9)
- LOC112694756 (uncharaterized LOC112694756)
- HMGB2 (high mobility group box 2)
- CALM2 (calmodulin 2)
- RACK1 (receptor for activated C kinase 1)
- CITED2 (Cbp/p300 interacting transactivator with ED-rich tail 2)
- GNAS (GNAS complex locus)
- GOLGA4 (golgin A4)
- LCORL (ligand dependent nuclear receptor corepressor like)
- DUSP6 (dual specificity phosphatase 6)
- RPS3 (ribosomal protein S3)
- BNIP3 (BCL2 interacting protein 3)
- DDIT4 (DNA damage inducible transcript 4)
- TRIO (trio Rho guanine nucleotide exchange factor)
- SMC3 (structural maintenance of chromosomes 3)
- FOXP1 (forkhead box P1)
- DPYD (dihydropyrimidine dehydrogenase)
- PPP3CA (protein phosphatase 3 catalytic subunit alpha)
- S100A9 (S100 calcium binding protein A9)
- P4HA1 (prolyl 4-hydroxylase subunit alpha 1)
- HSP90AA1 (heat shock protein 90 alpha family class A member 1)
- SRRM1 (serine and arginine repetitive matrix 1)
- SERBP1 (SERPINE1 mRNA binding protein 1)
- TPR (translocated promoter region, nuclear basket protein)
- ZNF638 (zinc finger protein 638)
- FAF1 (Fas associated factor 1)
- SLC1A3 (solute carrier family 1 member 3)
- PHIP (PHIP subunit of CUL4-Ring ligase complex)
- MINDY2 (MINDY lysine 48 deubiquitinase 2)
- DYRK1A (dual specificity tyrosine phosphorylation regulated kinase 1A)
- IMMP2L (inner mitochondrial membrane peptidase subunit 2)
- RBPJ (recombination signal binding protein for immunoglobulin kappa J region)
- USP14 (ubiquitin specific peptidase 14)

Gene set: Idoxuridine_SNU-1
Idoxuridine perturbation in SNU-1 cell line (Tahoe Therapeutics)
